Gene list: BRD-K64642496_-666_PC3_6.0_h_40.0_um
Species: Homo sapiens
Database: Harmonizome dataset LINCS L1000 CMAP Signatures of Differentially Expressed Genes for Small Molecules
Set type: small molecule perturbation
Association: gene-small molecule associations by differential expression of gene following small molecule perturbation
Measurement: gene expression by L1000 assay

Increased expression (73):
KAT6B, GCLC, DNAJB9, EREG, NAMPT, NFIL3, SLC38A2, CEP57, ASNS, JAG1, PHGDH, STC2, HERPUD1, ZFAND5, RNASE1, SLC38A1, MARS1, PDZRN3, HYOU1, SHMT2, NUPR1, TRIB3, SARS1, PCK2, GNE,
SLC7A11, HILPDA, XBP1, BLNK, IGKV4-1, GADD45A, CTH, HMOX1, 1060P11.3, YARS1, RNASE4, ATF3, CEBPG, PMAIP1, CCNG2, AKR1C3, DNAJA3, H1-2, S100A8, ARHGEF2, HK2, CXCL2, DDIT3, SLC2A3, EPHX1,
AARS1, HSPA13, ATF4, S100A9, PAPSS2, KRT6B, SEL1L, NQO1, MDK, WSB1, SLC3A2, GREM1, DDIT4, MXI1, FLOT1, ALOX5, CBS, SLC1A4, NXN, IFRD1, BTG1, VEGFA, TPBG

Decreased expression (22):
CDC42, TMEM100, TSPAN8, EIF4G1, C1S, IL1B, BZW1, DEFB1, IGFBP7, FN1, CCND1, SKP2, IL2RG, TNC, RPS11, CCN1, PCTP, S100A10, CALM1, AKAP8, UQCRB, ADRB2
